Organism: Homo sapiens
Source: Harmonizome dataset LINCS L1000 CMAP CRISPR Knockout Consensus Signatures
Set type: gene perturbation
Association: gene-gene associations by differential expression of gene A following perturbation of gene B
Measurement: gene expression by L1000 assay

Increased expression (250):
NFKBIE, ITGA6, TNC, TGM2, SLC4A1, FYB1, ALAS2, SIRT3, PDZK1IP1, AHSP, DLD, TSPAN7, HBD, PHLDA1, CXCL1, DEFB1, TBL1XR1, TLR4, XK, OLFM1, PTCH1, TSC22D1, SELENOP, DUSP5, RB1,
CHKB, SORD, G0S2, NIBAN1, SELL, MGLL, LPXN, ITK, ADAM28, SLC22A4, MARCKS, MNDA, SLC24A3, RAD23B, RASA4, CCR7, AKR1B10, IGFBP5, CHST2, ADAMDEC1, ACKR1, BIRC3, SORBS1, TAL1, CYP1B1,
TAOK3, PITX1, SATB2, CD44, CA12, CNTN1, CXCL12, CD3D, ASPH, NHERF1, DUSP2, GZMK, MPO, DAXX, HACD3, NOS3, RUNX3, EPB42, LIMA1, GALNT12, CD151, ASCL1, SELENBP1, PITPNC1, TADA2A,
DHRS11, H2AC6, MPP1, RELN, RIPK2, CXCL14, RGS10, NME4, REG1A, DCPH1, FOXF1, COL15A1, FABP5, TUBB2A, WT1, RCAN1, CTNNAL1, CST1, SORL1, KCNJ16, CXCL11, HAT1, S100B, NR2F2, TLK1,
POU4F1, CD2, GZMA, KLRB1, SEPTIN6, HLTF, PCNA, BPGM, STC1, GABRE, EPHB2, CCL19, SLC25A13, RNH1, FCN1, OLR1, CNN1, TXNDC9, LTF, CDH2, ST3GAL6, PPBP, IKBKE, ME2, SERPINA1,
RGS1, IDO1, NCOA4, FGF13, SMARCA1, SACS, SLC22A5, GNG11, MMP7, B3GNT2, RUBCNL, C1S, CPVL, GNG12, COL4A5, DCK, GYPC, PSAT1, PRAME, LANCL1, MMP12, KLF1, RASGRP1, CCL5, CANX,
QPCT, CST4, PID1, SLC25A37, CD247, TMT1A, UBE2J1, PRF1, JARID2, CXCL13, CST7, APIP, ASAP1, CA2, OAT, LHFPL6, GRB7, GNAQ, PTGER3, BEX1, EDNRB, KYNU, NMD3, TGFA, STK17A,
CD3E, ZBTB1, PLEK, EML4, CFB, HP, MREG, AQP1, NUP37, AKAP8L, IGF2BP3, USP12P1, BACH1, TFDP2, TMPRSS2, KLF10, NBN, MET, A2M, NPEPL1, SMOX, P2RX5, METTL5, SLC7A1, LSM5,
HTATIP2, FERMT2, CCNA1, MSMB, CHRDL1, ZNF281, GLUL, RHCG, DPP8, HMGA1, AK4, ITIH5, LYZ, ADIPOQ, CLIP1, TARS1, CCL14, RGCC, RFK, SLC29A1, SET, AVL9, CD69, OSBPL11, PTGS1,
SLC44A4, IRF8, UPF3B, SCD5, PMP2, ACTN1, RNF10, DCTN4, PURA, TMEM135, AKAP11, GPATCH8, SALL1, CPA3, EIF5B, PIN1, PLIN1, RNASE6, GATAD1, HNMT, ZNF185, CTR9, GPR183, RMND1, ANKLE2

Decreased expression (249):
ADI1, MEF2C, TMSB15A, IFI6, HPGD, FST, EFNB2, ISG15, PLEKHM1, AMIGO2, CHST15, NXN, EXT1, TNNC1, MYBPC1, SDC1, STAP2, COL11A1, CKM, ALDH3A2, NR4A2, MSLN, SHB, DPYSL2, MFAP2,
MDK, MB, TIPRL, MX1, SCGB2A1, BST2, TNNI2, UBE2L6, ENC1, ACTA1, SLN, MYL1, PAPSS2, KLHL41, GAS1, RNASE1, GPNMB, SLC1A1, NUSAP1, GATA6, CYB5A, TNNT1, DAPK1, TTN, MYL2,
TMEM45A, F2RL1, ZNF395, RCAN2, THBS2, RYR1, HTRA1, WSB1, CTSD, BGN, HMGB2, PXDN, DCN, SCGB1D2, MYO6, HOPX, RAPGEF5, TNNC2, MYOZ2, CD9, MOXD1, GOLGA8H, ZNF721, MYBPC2, CSRP3,
ZNF160, SLC47A1, MEIS2, NPTX2, THY1, TAGLN, MLPH, GUSBP3, GPX7, CHI3L1, MYL11, IFIT1, ACD, ASPN, KLK5, PPIB, CLGN, FTH1, P4HA1, SLC12A2, TLCD3A, TNNI1, FEZ1, RGS4, ACTN2,
NID1, PLAAT3, PPP1R13B, PDGFRA, IFIT3, PYCARD, HAUS2, NKX2-1, PELI1, GPRC5A, CAPN3, COL9A2, NPIPB3, COL10A1, OSR2, TES, ADGRG6, RFTN1, NDNF, MYOT, KLF5, ADORA2B, ZNF331, VSIG4, SCG5,
SSR2, RYBP, CYP4B1, TYRP1, SLC39A4, PPFIBP1, PRKCZ, SMC1A, GUCY1A1, SLIT2, AK1, TPM3, ATP8B1, CD52, COL4A3, APOC1, WASL, ZNF264, PDLIM5, ZNF232, CTNND1, LMO3, PUF60, TWIST1, GCHFR,
DHRS2, CKAP4, LPCAT1, USP13, ECM1, PDGFRL, SMPX, LRRC15, XIC, ANGPT1, KLHL24, HERC6, FCN3, GTPBP8, BIN1, RABGAP1L, YTHDF1, FXYD3, MAPKBP1, NOTCH2NLA, CTBP2, CRABP1, YPEL1, SMARCB1, CA3,
PDZRN3, CARMIL1, FOXG1, FBP1, TFAP2C, EPHA4, CD200, NEDD9, TNS3, PLXNC1, PERP, ATP2A1, PKIA, MPRIP, LY6E, S100A8, POLR2I, EMP2, FOLR1, TNNT3, VPS72, E2F2, ALCAM, ADCY9, RAB14,
SLC2A6, AURKB, IFI44, IFI35, NRGN, SYNE3, COLEC12, ISYNA1, CASP10, PRR11, OAS2, CPSF7, QPRT, MUC5B, IFI27, PBX3, SPON2, FBN2, KRAS, VPREB1, CDK2AP2, SLC27A3, MYH10, TPSAB1, DAD1,
SLPI, CX3CR1, GJA1, SNX7, AMPD1, CXADR, MAGED1, DIP2A, MYH2, CTSK, NDUFC1, COMP, SPIN1, ANO1, NUCB1, OXA1L, AUTS2, SMYD3, AAMDC, NDRG1, CARS2, FOS, NDUFS6, PPT1

Gene list: TNFRSF10A
tumor necrosis factor receptor superfamily, member 10a. The protein encoded by this gene is a member of the TNF-receptor superfamily. This receptor is activated by tumor necrosis factor-related apoptosis inducing ligand (TNFSF10/TRAIL), and thus transduces cell death signal and induces cell apoptosis. Studies with FADD-deficient mice suggested that FADD, a death domain containing adaptor protein, is required for the apoptosis mediated by this protein. [provided by RefSeq, Jul 2008] (NCBI Entrez Gene Database, 8797)
Link: https://ncbi.nlm.nih.gov/gene/8797
